BRD-K38998073
Homo sapiens, Harmonizome dataset LINCS L1000 CMAP Chemical Perturbation Consensus Signatures

Set type: small molecule perturbation
Association: gene-small molecule associations by differential expression of gene following small molecule perturbation
Measurement: gene expression by L1000 assay

Increased expression (192):
LYPD3 RPS27A PPP3CA PDS5B HHIPL2 ZNF37BP INTS3 SYTL2 CTNNBIP1 PARN FOXC1 KYNU CLEC4A S100P AKR1B1 HS1BP3 SATB2 BCS1L LINC00472 PRELID3A H3C1 CPVL STK24 LILRA3 TREM1
RAB20 CAPN9 SEPHS1 ADGRA3 GPRC5C CYB561D2 CIAO1 LILRA2 ACOX3 CLMN AIMP2 TCF7L2 MLST8 MAPK4 PALLD DHRS12 MED27 DIO2 SLC19A1 OMD NUDT18 NRL MZT2A MATN3 CRLF1
SPPL2B TIMM8B GMDS NHEJ1 THOC5 ZNF593 TGFBI SAXO6 SPOCK1 LONRF3 FAM216A PTEN R3HCC1 SLC41A3 SMAD7 OPLAH URM1 GRWD1 TMEM127 TBC1D1 CAPN10 ATIC NUBP2 CARS2 SERTAD3
GALE PMS2P5 RHOB GM2A CCT4 NSMF KIF5C PLEKHA5 NEK4 DENND1A B3GNT4 BASP1 RITA1 PDX1 PTDSS2 CCP110 METTL22 NAGPA VWA7 ITPKA CAPG BRD3 RFX1 FGFR3 MOK
CD14 MRPL23 TIMM10 TMEM268 RPS14P3 MTG1 UGGT2 MAFB H1-0 TNFRSF12A CAPN11 DNAAF5 POLR2G FIS1 GPR65 JMJD4 PUDP ITGBL1 CHMP6 SNTA1 SLC25A13 NFKBIE COCH PRR7 AGPAT3
TSPAN4 ZBED1 FGF17 PRMT1 PILRA FHIT MAL ZNF33B ADCY2 DECR2 LY6D PRRG2 CPLX2 MUC5AC RUVBL2 MXRA7 CD1D OGFRL1 ATP5MF GFER EDF1 ADGRE5 CCNB1IP1 FZD5 SGSH
SLC9D1 SCLY MARCKSL1 TBC1D22A TTC27 RPS13 SLC25A6 GABRA1 CHST15 LY86 PPP4R3B MICAL2 CLIC3 TZMP1 SVIL VCAN PNKP SV2B PLN ZBTB7B KCNJ6 GRM1 RAD52 REEP5 GTF2IRD1
STIMATE SLC37A1 ICAM2 CLN6 ASMTL EPHA4 TRPC1 EEF2KMT KCTD15 SCO2 USP3 NEIL1 CCDC92 EGOT ZNF423 SPATS2L OSGIN1

Decreased expression (243):
C7, CETP, RAD21, CLEC4M, BCHE, C6, COLEC11, ZSCAN9, NCALD, PCYOX1, ITGA9, CAV2, FILIP1L, ABCA8, LILRB5, FCN2, KCNK2, TOR1AIP1, TNS1, CLEC1B, NEK1, TNXB, PROX1, PGRMC1, CAMSAP2,
AMMECR1, SERPINB10, CDK12, MARK3, GHR, AKT1, CLN8, RAP1A, DOCK10, DNAH2, DNASE1L3, WDR26, NGFR, CTR9, PTDSS1, API5, SDC3, TAF2, MED1, ZFAND6, TSHZ2, FETUB, GSTA1, TNFRSF8, ZNF451,
KPNA2, TERF2IP, VPS4B, ST3GAL1, HOXD1, SUMO1, MAN2B1, GTF2H3, PTPRZ1, HNRNPH3, DDR2, CFTR, HTATSF1, VPS39, MORC3, FGF4, CFDP1, NRXN3, LRTM1, SRSF11, CYP3A7, MEIS1, UBQLN2, C6orf62, PPFIBP1,
PRAMEF12, DIRAS3, F8, TPP1, UQCRB, KLHDC8A, HIPK1, CMA1, STAB2, GLS2, AP1G1, GUSB, ZC3H11A, LIMS3, CYP1A2, ADAMTSL4, PSMD12, TMED5, WDR7, NOAZFP, ADAM23, REST, RHD, ITIH4, LAMA2,
TRIM22, MMP10, FLCN, ATG10, WRNIP1, HMGB2, BSDC1, UBXN7, WLS, SEMA3A, LYVE1, SMCP, SNX19, LARP4, EIF4A2, ZNF611, FCN3, PDE1C, RET, ADAT1, SCUBE3, FOXO4, ZNF223, PPP2R1B, CDH11,
NTNG1, GRIK2, ATP6AP2, LRRC37A3, SCN9A, ILRUN, IL36G, DAB2, CWC25, PRRC1, DDX5, CYP2C19, OXTR, LRRC8B, TFRC, OPA1, INSL3, CLIC2, PTHLH, GFOD1, DHX9, RABGGTB, CYP2U1, NRG1, SOCS3,
PDGFRA, DERL1, HSPB3, NEK2, TBC1D2B, FYN, FGF5, CHTOP, PLAC1, SREK1IP1, RNF24, SEC62, GSTA3, SIGLEC1, STK17A, SERPINB7, DAPP1, STAT3, NASP, KIF11, ARHGAP25, CLK3, ZNF23, NAP1L1, PODNL1,
LONP2, MSH6, SIRT4, USP14, TNFSF14, PELI1, CD5L, TCP10L, TRIM38, FRMPD1, ZNF44, SRSF4, RAB21, IL13RA2, FBXW2, LTN1, ZNF160, NUP153, ENGASE, PRKAR1A, OPN1SW, AMPD3, DLK1, CLCN5, FOXL2,
MAP4K1, C8B, CNIH4, KLHL29, OS9, PRP4K, SLC22A1, RNF125, KLK10, CDC25B, VASH2, TWF1, CCL2, HMBOX1, SMC3, SEC24C, SENP5, POLR1B, ANKRD11, HSPA4L, SERINC1, OGT, EMC2, SPATA6L, SLC6A2,
ZNF778, XPOT, APOF, INE1, ICMT, ACACB, TRIM21, HNRNPA2B1, TEX2, USP29, CCDC47, SS18, KRT12, BNIP3L, ADCYAP1, SNTB1, MAPK13, ASPM
